# TSSK2

Organism: Homo sapiens
Source: Harmonizome dataset LINCS L1000 CMAP CRISPR Knockout Consensus Signatures
Set type: gene perturbation
Association: gene-gene associations by differential expression of gene A following perturbation of gene B
Measurement: gene expression by L1000 assay

testis-specific serine kinase 2. TSSK2 belongs to a family of serine/threonine kinases highly expressed in testis (Hao et al., 2004 [PubMed 15044604]).[supplied by OMIM, Mar 2008] (NCBI Entrez Gene Database, 23617)

Increased expression (250):
TFF1, IFI44L, IFI27, IFIT1, MX1, IFIT3, TCN1, LGALS13, TACSTD2, AQP3, TNFSF10, ABLIM1, IFI44, KRT7, CASP10, LGALS3BP, S100A8, ALDH1A1, GSTP1, GLOD4, PDZK1IP1, S100A12, TIMM22, S100P, MARCKS,
KLK10, CXCL8, ANXA1, MGLL, KYNU, CD36, MAP7, GABRP, HBB, SERPINB5, TM4SF1, SLPI, OXTR, RSAD2, HEATR1, DNAJC12, APOD, OAS2, HOPX, S100A9, BASP1, VCL, CXCL1, GALNT7, TENT5A,
CD40, KLK11, OAS3, MMP7, IL1RN, SERPINB2, INSR, FABP4, AQP1, LYZ, MX2, IRS2, LTF, SFRP1, TGFBR3, DDX21, HERC6, CHGB, SPTBN1, PEG3, IFI6, ALCAM, RUNX3, BST2, RARRES1,
BHLHE41, CRYAB, HERC5, SCGB2A2, SLC4A4, TRIM22, LMO2, PITX3, CXCL6, ISG20, KRT17, PUF60, HSPA1A, GJA1, LAT2, KRT14, KLF6, IFI16, NEFH, AKR1B10, KCNJ16, ISG15, PSCA, DUSP5, TSPAN8,
CRK, SRSF5, CXCL5, MT1X, TFPI, TRIM29, CEACAM5, DNAJA3, A2M, LCN2, G0S2, ZNF185, RBMS1, MCAM, TIMP4, DUOX2, PPIF, LXN, TNFSF13, OAS1, KLK6, PIP, PLBD1, VWF, TM9SF3,
PTHLH, PLSCR1, RIGI, OPHN1, IFIT2, CDH3, IGF1, NFIB, SELL, GOLGA8A, CX3CL1, MTUS1, SPINK2, SRPX, TESC, PROM1, CD93, MUC5AC, LAMP3, ELF1, BAG3, GREB1, KAZN, SASH1, AOX1,
C3, STAT1, CSTA, MNDA, ABCA8, SEC14L1, NOLC1, NR2F2, PLXNC1, CPS1, LY75, GALNT6, TNFAIP3, CDKN1A, HK2, EDN3, DKK1, TRIP6, TNFAIP2, COL1A1, EPHA2, ANXA10, SULT1C2, AFF1, CRIP1,
PDE8B, SGK1, MALL, MKNK2, TMED3, SPRR3, CD55, SLC6A14, HNMT, VLDLR, ADM, GCNT3, PSAP, CYP1B1, DSG3, SERPINE2, ITM2A, RASIP1, DHRS9, MYO1C, IFIT5, SERPINB4, C7, SLC43A3, GRIA2,
COX15, OASL, HOXB2, VIM, BCL2A1, NPY1R, ALOX5AP, CXCR4, PLAAT3, ITPRID2, STOM, CCR2, RPL36, GOLGA8H, UBXN7, ZDHHC6, AKR1C3, LASP1, ZDHHC11, LIPG, AZGP1, TGFBR2, APOL1, ANXA3, MPHOSPH8,
CD38, SLAMF1, FCGBP, PBX1, ZC3H13, NTRK2, MVP, CAST, CYBB, STAT6, B2M, NTS, TRIM16, SAMHD1, TNF, HHEX, CTSE, ZC3H12A, HSPA6, BRD7, DYNC1H1, MAP4K4, U2SURP, ITGA6, CTSS

Decreased expression (249):
CD9, LTBP1, GAPDH, PTK2, SIRT3, GGH, ENC1, CADM1, SLC26A2, TPSAB1, PLCB1, COMP, TNNT1, LRRC17, COCH, SYNGR3, COL11A1, HP, NVL, TMEM14A, HMGB3, MAMLD1, RPA3, NUSAP1, CHEK2,
PHTF2, UGT2B17, ID3, SERPINF1, MPC2, EXT1, SYNE3, SLC25A14, ACAN, COL2A1, TOX, FABP1, TIPRL, THY1, YPEL1, SULF1, DEGS1, SDC2, TMEM106C, AMDHD2, GRK2, CYFIP1, EFEMP1, GPR88, PKM,
CHKB, RNF139, ZNF395, DDAH1, SYBU, DOCK4, ANO3, CACNA1A, NMU, APOC3, RTN2, ELN, PPP3CB, NUDT1, GNPTAB, KDELR3, LEFTY1, INSIG1, SH3BGR, UBE2E3, EIF4E2, GNG10, MMP13, SFTPB, DNMT3A,
SPTSSA, TMSB15A, PPP1R3C, COMMD8, IL17RB, FOXD1, TNNC2, SMYD3, HSD11B2, HMGB2, GLO1, ATP2A2, PRDX2, PIGP, STK39, BAG2, ITPKA, TNNI2, DDN, MICAL2, ACTA1, NDUFB7, PAK1IP1, ADCY1, RCN2,
ECI2, EPHB2, ADSL, TMEM41B, TOB1, TYW2, WSB2, DACT1, CASD1, SGCB, MMP11, FABP6, CLCA1, CNIH4, ZG16, PON2, CRLF1, WASF1, DCK, TMEM165, IL7, TMEM50B, IFNAR1, ENTPD4, NSL1,
PSRC1, DBF4, EXOSC4, MMP9, FAM3C, NR4A2, ITM2C, FBLN1, RAD51AP1, BCAT2, ITGB3BP, AURKB, AK1, KRAS, MAPK1, LGR5, TMEM168, RRM2, TDP2, PEX2, VPS72, ITGAE, DYNLT1, MFAP2, RYR1,
SATB2, RIMS3, ZC2HC1A, SDS, RACGAP1, OLFML2B, TCF4, GALNT1, CBX3, EHHADH, NELL1, HPR, APOBEC3G, COA3, KCNS3, DCXR, LOX, SEC23A, TRAF5, ALDH3A2, GINS1, ATP2B2, OSBPL8, THAP7, TBC1D16,
THBS1, UFD1, MT1M, AEBP1, KLHL23, FGGY, ABCG1, AUTS2, TIMP3, MYL11, FEZ1, IDH2, TNS3, APIP, PPP2R5E, RCAN2, LRBA, PDGFC, DCAF6, C11orf71, GUK1, CACNA2D2, PPIE, DDX39A, TTN,
RABIF, NUPR1, APOA1, EIF1AX, RADX, SIGIRR, ZBED5, CUL3, NEDD4, SYNDIG1, SAC3D1, PENK, C1QTNF3, NPY, PRR16, ATF1, SLC3A1, PDCD10, MAD2L1, PPT1, AKAP9, GET1, MLF1, HTRA1, NARF,
EREG, ACTL6A, ARPP21, APOBEC3B, NDUFA6, PPP2R5C, SDHC, PLA2G2A, SDHAF3, CIT, TTC13, SERPINB8, EOLA2, SNX10, EEF1E1, HOXC10, ANGEL2, ODC1, BARD1, MOSPD1, CBFA2T2, RXRA, SNX7, KLHDC3

Link: https://ncbi.nlm.nih.gov/gene/23617
